Organism: Homo sapiens
Source: Harmonizome dataset Tahoe Therapeutics Tahoe 100M Perturbation Atlas
Set type: drug perturbation
Association: gene-drug perturbation associations by differential expression of gene following drug perturbation
Measurement: gene expression by RNA-seq

Increased expression (100):
- SPARC (secreted protein acidic and cysteine rich)
- FTH1 (ferritin heavy chain 1)
- VEGFA (vascular endothelial growth factor A)
- ADM (adrenomedullin)
- IGFN1 (immunoglobulin like and fibronectin type III domain containing 1)
- COL6A3 (collagen type VI alpha 3 chain)
- MYH9 (myosin heavy chain 9)
- MSN (moesin)
- AKAP12 (A-kinase anchoring protein 12)
- SFTPA2 (surfactant protein A2)
- EEF2 (eukaryotic translation elongation factor 2)
- ZFP36L1 (ZFP36 like 1 zinc finger CCCH-type)
- NAV2 (neuron navigator 2)
- HIVEP2 (HIVEP zinc finger 2)
- NDRG1 (N-myc downstream regulated 1)
- B2M (beta-2-microglobulin)
- ZMIZ1 (zinc finger MIZ-type containing 1)
- MYOF (myoferlin)
- FMNL2 (formin like 2)
- PCBP2 (poly(rC) binding protein 2)
- HSP90AA1 (heat shock protein 90 alpha family class A member 1)
- PLIN2 (perilipin 2)
- TRIO (trio Rho guanine nucleotide exchange factor)
- PDE10A (phosphodiesterase 10A)
- MT2A (metallothionein 2A)
- UBA6 (ubiquitin like modifier activating enzyme 6)
- STC1 (stanniocalcin 1)
- IGFBP3 (insulin like growth factor binding protein 3)
- APLP2 (amyloid beta precursor like protein 2)
- RPS12 (ribosomal protein S12)
- SYNJ2 (synaptojanin 2)
- UGCG (UDP-glucose ceramide glucosyltransferase)
- BRD2 (bromodomain containing 2)
- HILPDA (hypoxia inducible lipid droplet associated)
- ENO2 (enolase 2)
- DUSP10 (dual specificity phosphatase 10)
- SRRM2 (serine/arginine repetitive matrix 2)
- SPSB1 (splA/ryanodine receptor domain and SOCS box containing 1)
- CD44 (CD44 molecule (IN blood group))
- PPARD (peroxisome proliferator activated receptor delta)
- CCNL1 (cyclin L1)
- RPL37A (ribosomal protein L37a)
- CADM1 (cell adhesion molecule 1)
- GOLGA4 (golgin A4)
- GRIN2A (glutamate ionotropic receptor NMDA type subunit 2A)
- KTN1 (kinectin 1)
- PPP1R15A (protein phosphatase 1 regulatory subunit 15A)
- C3 (complement C3)
- VIM (vimentin)
- FHIP1A (FHF complex subunit HOOK interacting protein 1A)
- ABCA1 (ATP binding cassette subfamily A member 1)
- TIMP2 (TIMP metallopeptidase inhibitor 2)
- BNIP3 (BCL2 interacting protein 3)
- MARCKS (myristoylated alanine rich protein kinase C substrate)
- ANKRD36 (ankyrin repeat domain 36)
- CHD1 (chromodomain helicase DNA binding protein 1)
- IRS2 (insulin receptor substrate 2)
- STC2 (stanniocalcin 2)
- DUSP5 (dual specificity phosphatase 5)
- VCAN (versican)
- SOX9 (SRY-box transcription factor 9)
- RPS3 (ribosomal protein S3)
- FTL (ferritin light chain)
- TENT5A (terminal nucleotidyltransferase 5A)
- PRRC2C (proline rich coiled-coil 2C)
- PPP1R18 (protein phosphatase 1 regulatory subunit 18)
- RPL9 (ribosomal protein L9)
- RPS14 (ribosomal protein S14)
- RPLP2 (ribosomal protein lateral stalk subunit P2)
- ABCA5 (ATP binding cassette subfamily A member 5)
- RPS17 (ribosomal protein S17)
- MLPH (melanophilin)
- ATF4 (activating transcription factor 4)
- EIF5 (eukaryotic translation initiation factor 5)
- ARRDC3 (arrestin domain containing 3)
- RPL27 (ribosomal protein L27)
- LUC7L3 (LUC7 like 3 pre-mRNA splicing factor)
- FAM13A (family with sequence similarity 13 member A)
- FLNB (filamin B)
- CTSB (cathepsin B)
- WWOX (WW domain containing oxidoreductase)
- EPAS1 (endothelial PAS domain protein 1)
- ESYT2 (extended synaptotagmin 2)
- UACA (uveal autoantigen with coiled-coil domains and ankyrin repeats)
- BNIP3L (BCL2 interacting protein 3 like)
- KDM2A (lysine demethylase 2A)
- ZFP36 (ZFP36 zinc finger CCCH-type)
- DAB2 (DAB adaptor protein 2)
- ENO1 (enolase 1)
- DEPP1 (DEPP autophagy regulator 1)
- P4HA1 (prolyl 4-hydroxylase subunit alpha 1)
- DNAJC5 (DnaJ heat shock protein family (Hsp40) member C5)
- SMG1 (SMG1 nonsense mediated mRNA decay associated PI3K related kinase)
- CD109 (CD109 molecule)
- BASP1 (brain abundant membrane attached signal protein 1)
- ZNRF1 (zinc and ring finger 1)
- MYO10 (myosin X)
- JARID2 (jumonji and AT-rich interaction domain containing 2)
- AMPD3 (adenosine monophosphate deaminase 3)
- PLOD2 (procollagen-lysine,2-oxoglutarate 5-dioxygenase 2)

Decreased expression (100):
- SOD2 (superoxide dismutase 2)
- FN1 (fibronectin 1)
- GAPDH (glyceraldehyde-3-phosphate dehydrogenase)
- HSPA5 (heat shock protein family A (Hsp70) member 5)
- GLIS3 (GLIS family zinc finger 3)
- VCL (vinculin)
- BICC1 (BicC family RNA binding protein 1)
- DST (dystonin)
- FRMD4A (FERM domain containing 4A)
- DCBLD2 (discoidin, CUB and LCCL domain containing 2)
- AHNAK (AHNAK nucleoprotein)
- IQCJ-SCHIP1 (IQCJ-SCHIP1 readthrough)
- NABP1 (nucleic acid binding protein 1)
- PHLDB2 (pleckstrin homology like domain family B member 2)
- HMGA2 (high mobility group AT-hook 2)
- HSP90B1 (heat shock protein 90 beta family member 1)
- THBS1 (thrombospondin 1)
- CANX (calnexin)
- LOC112694756 (uncharaterized LOC112694756)
- DIAPH2 (diaphanous related formin 2)
- PARP14 (poly(ADP-ribose) polymerase family member 14)
- PAPPA (pappalysin 1)
- TANC2 (tetratricopeptide repeat, ankyrin repeat and coiled-coil containing 2)
- ACSL4 (acyl-CoA synthetase long chain family member 4)
- P4HA2 (prolyl 4-hydroxylase subunit alpha 2)
- TUBB (tubulin beta class I)
- NCOA7 (nuclear receptor coactivator 7)
- GNAS (GNAS complex locus)
- RIGI (RNA sensor RIG-I)
- ARL6IP1 (ARL6 interacting reticulophagy regulator 1)
- ZFAND3 (zinc finger AN1-type containing 3)
- FAM20C (FAM20C golgi associated secretory pathway kinase)
- IER3 (immediate early response 3)
- EXT1 (exostosin glycosyltransferase 1)
- KYNU (kynureninase)
- HLA-B (major histocompatibility complex, class I, B)
- SCD (stearoyl-CoA desaturase)
- EHBP1 (EH domain binding protein 1)
- HLA-E (major histocompatibility complex, class I, E)
- ZMYND8 (zinc finger MYND-type containing 8)
- CASK (calcium/calmodulin dependent serine protein kinase)
- AGAP1 (ArfGAP with GTPase domain, ankyrin repeat and PH domain 1)
- PHF3 (PHD finger protein 3)
- ZBTB20 (zinc finger and BTB domain containing 20)
- LAMP2 (lysosome associated membrane protein 2)
- PALLD (palladin, cytoskeletal associated protein)
- TPT1 (tumor protein, translationally-controlled 1)
- RAI14 (retinoic acid induced 14)
- PNRC1 (proline rich nuclear receptor coactivator 1)
- HIF1A (hypoxia inducible factor 1 subunit alpha)
- IFIT3 (interferon induced protein with tetratricopeptide repeats 3)
- ACTG1 (actin gamma 1)
- EIF1 (eukaryotic translation initiation factor 1)
- SMAD3 (SMAD family member 3)
- IMMP2L (inner mitochondrial membrane peptidase subunit 2)
- AFF4 (ALF transcription elongation factor 4)
- SMYD3 (SET and MYND domain containing 3)
- PTPRK (protein tyrosine phosphatase receptor type K)
- TMEM263 (transmembrane protein 263)
- OSMR (oncostatin M receptor)
- SBF2 (SET binding factor 2)
- SLC38A2 (solute carrier family 38 member 2)
- LPP (LIM domain containing preferred translocation partner in lipoma)
- HDAC8 (histone deacetylase 8)
- NF1 (neurofibromin 1)
- UBC (ubiquitin C)
- SP100 (SP100 nuclear body protein)
- CLIC4 (CLIC family member 4)
- PGK1 (phosphoglycerate kinase 1)
- RPS24 (ribosomal protein S24)
- XAF1 (XIAP associated factor 1)
- KPNB1 (karyopherin subunit beta 1)
- THBS2 (thrombospondin 2)
- ADAM12 (ADAM metallopeptidase domain 12)
- SUPT3H (SPT3 homolog, SAGA and STAGA complex component)
- TMEM123 (transmembrane protein 123)
- ANXA2 (annexin A2)
- RNF213 (ring finger protein 213)
- ZNFX1 (zinc finger NFX1-type containing 1)
- HDLBP (high density lipoprotein binding protein)
- STK17A (serine/threonine kinase 17a)
- ANLN (anillin, actin binding protein)
- SLC38A1 (solute carrier family 38 member 1)
- TAOK1 (TAO kinase 1)
- SDCBP (syndecan binding protein)
- GNB1 (G protein subunit beta 1)
- COL4A2 (collagen type IV alpha 2 chain)
- VMP1 (vacuole membrane protein 1)
- MBD5 (methyl-CpG binding domain protein 5)
- GBE1 (1,4-alpha-glucan branching enzyme 1)
- CAVIN1 (caveolae associated protein 1)
- ANKS1B (ankyrin repeat and sterile alpha motif domain containing 1B)
- MORF4L2 (mortality factor 4 like 2)
- GOLGB1 (golgin B1)
- MAGI2 (membrane associated guanylate kinase, WW and PDZ domain containing 2)
- SOX5 (SRY-box transcription factor 5)
- FUT8 (fucosyltransferase 8)
- N4BP2L2 (NEDD4 binding protein 2 like 2)
- RPL4 (ribosomal protein L4)
- CNTN6 (contactin 6)

Set: Fluvoxamine (maleate)_SNU-423
Fluvoxamine (maleate) perturbation in SNU-423 cell line (Tahoe Therapeutics)
